Gene set: Indacaterol (maleate)_RKO
Species: Homo sapiens
Database: Harmonizome dataset Tahoe Therapeutics Tahoe 100M Perturbation Atlas
Description: Indacaterol (maleate) perturbation in RKO cell line (Tahoe Therapeutics)
Set type: drug perturbation
Association: gene-drug perturbation associations by differential expression of gene following drug perturbation
Measurement: gene expression by RNA-seq

Increased expression (100):
CALD1 HSP90AB1 PABPC1 RPL14 MMAB LPP RPS6 B2M RB1CC1 GBE1 DSCAM PBX3 ENO2 PSMD14 TPM4 CRY1 ZNF292 HIVEP2 PPP1R15A OGA NFAT5 ERC1 BIRC6 MAP4K5 FNIP1
HDAC9 FHIT HERC4 FRMD4A MT2A PRRC2C GOLGA4 IARS1 RPS12 SBF2 KMT2C FNDC3B CALR LCORL AKAP9 RNF145 UBE2E1 FMNL2 CUL3 RPL37 PPP2R2A ARHGEF28 ZMYM2 OSBPL8 RABGEF1
KTN1 SRSF11 PHF3 EEF1G KRR1 PSME4 RPL35A RPS17 MCTP1 DGKI EFL1 RAB7A TMSB10 TBK1 NAP1L1 RPS3 RRAS2 TM9SF3 PALS1 FTL RPL5 EEF2 TPD52 GCC2 RBPJ
RPL31 NUDC TEAD1 TMBIM6 UBE2V2 MEF2A FOXO3 CD2AP RPS19 ITCH UHMK1 P4HA1 CD55 RPS21 IWS1 DLC1 DYRK1A FHIP1A ARID4B RPLP2 CNOT2 SCD COPA SAMD4A AFF1

Decreased expression (100):
HSPA5, GAPDH, ACTG1, STC1, ASAP1, POTEF, ITGB1, SMURF2, AHNAK, LOC112694756, FRMD6, SERPINE1, SPRY4, AGO2, ARHGAP22, EEF1A1, SGMS2, GPHN, HSP90AA1, ZNF438, ZEB1, STAT1, HNRNPA2B1, PHLDA1, RPL7,
EXT1, VPS13B, RAD21, YWHAZ, UBC, CD44, DDX5, TNFRSF10D, HMGA1, C2CD2, CMSS1, CDK17, SPIDR, EGR1, GFPT2, ZFP36L1, WNK1, SAMD9, TUBB4B, UPP1, UBR5, CLTC, HSPA9, EIF4G3, NABP1,
PKM, AP2B1, RPS2, PRKDC, EFNB2, ILF3, BPNT2, NFKBIZ, RUNX1, SMYD3, HSPD1, MKI67, JUN, CAPN2, ABL1, TASOR2, DDX10, DDX60L, IMMP2L, RPLP0, H1-4, DDX50, SERBP1, CORO1C, PRPF8,
BIRC2, HMGA2, HNRNPU, AKAP12, RBM39, MTAP, ARID1B, ADAR, MX1, ANXA2, KLF10, MYCBP2, SEMA3A, MYC, R3HDM1, TAF1D, TRA2B, ZBTB38, ATAD2, SLC38A2, MAST4, SLC7A1, PITPNC1, RPLP1, STK4
